Organism: Homo sapiens
Source: Enrichr library RummaGEO DrugPerturbations 2025
Set type: genes differentially expressed after treatment with a drug or compound
Resource: https://rummageo.com/

Up-regulated or higher (337):
ABCA2, ABHD4, ACAD10, ACADM, ACADVL, ACD, ACSF2, ADAM9, ADAMTS10, ADAMTS13, ADCK5, ADCY6, AGRN, AGXT, ALDH6A1, ANKRD23, ANXA4, APBB3, APLP1, APOA1, APOE, APOL5, ARHGAP33, ARHGAP4, ARK2C,
ARSA, ARVCF, ASB11, ASB9, ASGR1, ASIC1, ASMT, ASPH, ATF6B, ATG16L2, ATN1, ATP1B2, ATXN1, B4GALNT4, BCHE, BCKDHB, BRSK1, BSG, BST2, C12orf57, C1GALT1C1L, C2orf78, CACNA1H, CADM4, CANX,
CAPN2, CARTPT, CASKIN1, CCDC159, CCDC188, CCDC24, CCDC70, CCDC74B, CCNDBP1, CDC50A, CDCP2, CDK5RAP3, CELSR3, CHRD, CHURC1, CIMAP1D, CKB, CLU, CNTNAP1, COL16A1, COL23A1, COL27A1, COL4A1, COL4A2, COL6A1,
COL9A3, CORIN, CREG1, CRELD1, CRTC1, CTIF, CTRB2, CTSB, CTSD, CTSF, CUX1, CYBRD1, CYP26A1, D2HGDH, DCAF4L2, DENND6B, DGAT1, DGLUCY, DNAAF3, DNAAF9, DNASE2, DOCK6, EBF4, EEF1A1, EEF1D,
EFEMP2, EGR4, EHBP1L1, EIF4EBP3, EML2, ENO3, ENTPD2, EPB41L5, ERFE, ERGIC3, ERLN, ERMP1, EVL, FCGR2A, FCGRT, FKBP10, FKBP8, FKBP9, FSTL1, GAA, GANAB, GANC, GDI1, GDPD2, GGT5,
GGT7, GM2A, GMIP, GNG7, GNPTG, GNRH2, GNS, GPC2, GPR149, GRIPAP1, GRN, GSTM2, H1-2, HAPLN3, HCN3, HDAC10, HDAC6, HEXA, HEXD, HLA-A, HLA-C, HOOK2, HPD, HSD11B1L, HSP90B1,
ICAM5, ICOS, IDUA, IFI27L1, IFNA17, IGSF8, IL13, IMMP2L, INAFM1, ISYNA1, ITM2C, ITPR3, KIF5A, KIFC2, KLC4, KLHL3, KYAT1, LAMC3, LAMP5, LCAT, LETMD1, LGI4, LLGL1, LMTK1, LPAR2,
LSAMP, LTBP3, LZTS3, MACROD1, MAGED2, MAN2C1, MANBA, MAP1LC3B, MAP3K12, MAP4K1, MAPK3, MAPK8IP3, MATCAP1, MBD6, MEGF11, MELTF, MFGE8, MICAL1, MPND, MSI2, MSMB, MTMR11, MUC1, MXRA8, MYCBP2,
MYH14, NANOGP8, NCAM1, NCOA3, NKX6-3, NLGN2, NLRP3, NLRP4, NOTCH3, NPEPL1, NPPB, NR6A1, NRBP2, NUCB1, NUCB2, ODAD3, ODF4, OPLAH, OS9, OSBPL7, OTOA, P2RX6, P4HB, PACS2, PAIP2,
PAPPA, PAQR6, PARP10, PBXIP1, PCED1A, PDGFRB, PDIA5, PEMT, PFKL, PGGHG, PHF21B, PHPT1, PIEZO1, PIGZ, PITX3, PKMYT1, PLD3, PLEKHB1, PLTP, PLXNA3, PLXND1, PM20D1, PNKP, POMT1, PPM1M,
PRELID3A, PRKCSH, PRMT2, PRRT2, PRRT4, PTGR2, PTPRF, PTPRS, RASA4, RCN3, RGCC, RHBDL1, RHPN1, ROBO3, RPL22, RPL3, RPLP1, RPS20, RPSA2, RXFP3, S100A13, SAMD10, SARDH, SCARB2, SCNN1D,
SELENBP1, SEMA3B, SEMA6C, SERINC5, SEZ6L2, SFI1, SFTPA2, SGCE, SGSM3, SH3GLB2, SHANK3, SHFL, SIAE, SLC12A4, SLC22A17, SLC26A11, SLC27A5, SLC67A1, SLC75A1, SLIT3, SMARCC2, SNCG, SPARCL1, SPDEF, SPIDR,
SPPL2B, SRCIN1, SRD5A1, SREBF2, STAC2, STAT2, STAT5A, STK32B, STRA6, STX16, SUN2, SUPT20HL1, SYNGAP1, TCIRG1, TDRP, THBS3, TLX3, TMED4, TMEM107, TMEM123, TMEM191B, TMEM219, TMEM59, TMPRSS5, TNS2,
TOP6BL, TRIM45, TRPC1, TSC2, TXNDC16, UBXN6, UGT1A6, UNC13A, VIT, WBP1, WDR90, ZMYND12

Down-regulated or lower (1359):
HAUS8, SCAF8, ZXDB, UBE2W, ZNF672, ZMIZ1, SEMA4C, DHX36, KLHL9, TADA2A, RNF25, ZNF543, CAMSAP2, ZNF74, EXT1, UBIAD1, UBE2G1, ZNF317, ZUP1, WDR5B, GPAM, BICRA, CTTNBP2NL, FOSL1, VPS37A,
RAB18, GRPEL2, USP2, DHX57, TMEM192, ZDHHC6, ZNF503, PELO, FAM117B, HOMEZ, CDC25A, NFKBIA, MED21, MTCL3, PPP4R2, UTP15, PSMC6, CCDC126, WDR82, SKI, PYGO2, YTHDF2, DCAF16, OBI1, UTP14A,
ZKSCAN4, TOR1AIP2, ARCN1, METTL2B, TRMT5, KLHL26, FAXC, PCDH18, E2F6, TFIP11, ACTR8, TMED6, MAP1S, ETS2, RBMXL1, SRRM1, SOX11, PDCD11, RPP14, LIN9, SINHCAF, VKORC1L1, FBXL3, ZNF322, WDR75,
PTBP3, BAG3, YY1, NAA15, PPIG, ARMC5, SHLD3, DNAJC21, USP1, MED6, PDPK1, ZNF597, BTBD7, NOL10, ZNF669, POLR3C, HSD17B7, SNIP1, POLR1A, ZSCAN21, NFATC3, SOX21, PMS1, CDC42EP4, ZNF341,
RBM7, MMAA, DSEL, ADNP2, C19orf47, CEBPZ, NUP50, PTGES2, CCDC86, RAB39B, PRPF4, ZBTB18, TIFA, GNAI1, SMURF2, QKI, FAM120C, CHST10, ZNF740, PRRG1, PPM1B, WDR89, SLC67A2, ADORA2B, RBM12B,
TBX20, ZC3H15, ZNF510, MYORG, ING3, ZNF92, SPATA2, PMEPA1, TBL1XR1, UTP25, NFYA, HEATR1, ZKSCAN2, SAFB2, RRN3, SMG9, PSMG4, BRIX1, TRIM13, SLC20A2, NAA60, UBAP2L, SEC22A, BRD3, ZNF212,
NUP62, JADE1, MGA, VCF1, CLINT1, KEAP1, POMK, MCTS2, SH3GLB1, GIT2, BCOR, IER5L, KIF1B, POLR1G, TTI2, NFIL3, MTPAP, RBM15B, ISG20L2, ROCK2, UTP23, TRAF6, PRRC1, ZMYM4, DESI2,
DUSP7, BYSL, ZNF778, NOP16, LRFN1, METTL2A, CYP20A1, TMEM170B, TRMT10C, CHPF2, ZNF660, FAM43B, ZNF281, FBXO11, FNTA, SUGT1, RPP25, G3BP2, SYNM, KIF2A, ALKBH1, YTHDF1, TLE1, DUSP5, FBXO10,
C2orf42, CBX2, SLC45A4, OSER1, KLHDC10, GNL2, ZBTB24, THUMPD2, NOTCH2, MRPL15, MOB3A, LRP12, TBP, NUP42, RIOK1, EXOC6, PPP1R9B, ZNF222, DNAJA2, ALG10B, C18orf54, RAB21, USP48, FRAT2, MARK2,
PALS2, PAFAH1B2, RTL6, NGDN, ZKSCAN3, SRSF8, KLHL11, RBM4B, POLH, ZNF776, ZBED8, DNAAF2, SESN2, MAP2K4, DBF4, PGAP4, DCUN1D5, SSBP2, TET3, KCTD2, CENPI, TUT1, TRIM35, PHLDA3, ZNF101,
MAGI3, DDX10, ECPAS, PGRMC2, FBXO45, SMIM13, TNFRSF10C, SRXN1, NOVA1, FANCB, BBS10, DCAF13, SLC71A1, CDC42EP3, DHX32, THADA, ZNF304, ASB1, RHBDD1, LONP1, XIAP, SLC35E1, PIK3CB, PDE4DIP, DHX8,
PANK3, SLC26A2, ZNF749, RFWD3, PBDC1, ZNF697, NUP98, TSLIG2, TEX2, SOX2, MYNN, GPATCH2, CSTF3, PYDC1, PDIK1L, PHF14, TFB2M, FJX1, C6orf120, CCDC142, SLC30A1, NSRP1, MIS12, ZNF324B, EPC1,
TMEM267, TBCCD1, AMOTL2, ZNF485, AP5M1, KLHL23, TLCD3A, GASK1B, BAG5, ADCY9, LENG9, CTR9, TGFBRAP1, DPH3, SFSWAP, WEE1, UBC, C5orf24, PDP2, LIPT1, LYRM2, ZC3H14, ITPKC, ZNF786, USP7,
TTC4, FASN, CHORDC1, ADO, CKAP2, SETMAR, MTO1, SEC16A, TRIM23, RNF8, ZNF557, RINT1, PRKAB1, MAPK1IP1L, NCOR1, ZNF48, WDR43, DNAJC14, ELOVL4, GNA13, CCNE1, BLCAP, CCNJL, CENPB, ELMO2,
ZSCAN32, NUP214, MIOS, MOCS3, FAM217B, ZC3H13, PRR12, FOXK1, AP1G1, SPPL3, SLC38A2, ZFP37, ZNF823, SNAPC1, FBXW2, NSDHL, FOXO3B, KNOP1, VSIG2, PET117, MTERF1, TSKU, DAND5, DENND6A, POLR3A,
SIAH1, SACK1D, FNIP2, MAU2, TMEM115, HEATR6, STAM2, ZCCHC14, ARL4A, NCK1, EPC2, NRBF2, MSX1, SART3, AP5B1, GLCE, RNF169, HSPA1B, DHODH, SUGP1, ZSWIM1, TP53RK, GEMIN4, NUFIP1, PPP3R1,
CHERP, NIP7, SIAH2, BAZ1A, PSME4, ARFIP1, EHD1, TMEM138, ASB6, PTRH2, SOX7, EGFR, EFL1, MCMBP, ZNF274, FBXW11, ZNF658, NUDT4, PURA, CCDC137, ZSCAN26, KLHL21, CCDC117, RXYLT1, ZBED3,
ANKLE2, ABT1, PDCD10, NCOA7, THAP5, ZNF197, ITPRIPL2, SNX27, ZBTB2, DIPK2A, DNAJA1, ESCO2, MINPP1, ZNF583, CBX4, RPRD2, ZBTB39, TMEM131L, SPRYD4, PHF13, C14orf119, RGMB, PDE12, NOL6, SRP19,
PABIR1, RMND1, IRX5, STXBP3, CRK, LPGAT1, CATSPERZ, GPBP1L1, AIRIM, SHQ1, CDCA2, ZNF174, SUV39H2, GTF2A1, RND3, LONRF1, YWHAG, ZNF79, GPANK1, ANKHD1, URB1, GADD45A, TRIM16, GNPTAB, TMEM127,
STX6, CCDC127, NXT1, FEM1B, GSPT2, AMMECR1L, GTF2H2C_2, MACIR, FZD4, MSANTD4, ZBTB26, RAB11FIP2, MPHOSPH10, POLR3H, TBC1D4, CCNT1, ZNF282, PNRC1, SLC29A3, ZC3HAV1, OVOL3, IRGQ, SLC7A1, RGS2, ZNF501,
DDX52, GLMN, THAP11, CDKL1, ZNF570, ACSF3, SYT6, ORC4, MAML2, PARG, KTI12, ZFP30, GCC1, BTRC, SHLD2, NSUN3, TOB2, C10orf88, KBTBD8, MFAP1, DHX29, TRIM24, HDIP1, AKAP1, AFG2B,
PRR3, ZNF175, ZNF71, CCDC77, COASY, ATXN7L3B, PURB, SDE2, FIP1L1, AMBRA1, CHST12, HMGCR, MTMR12, ZNF724, ZFP64, DUSP11, RNF19B, ZZZ3, AQR, IRF2BP2, ZIC2, TERF1, RNF122, PLAGL2, CDC14A,
ZNF77, TAF7, SNRNP48, ZBTB14, SPECC1L, JRKL, COLEC11, ZNF200, MTAP, CHAMP1, POLR2D, GZF1, ZBTB6, PHF23, CSTF1, DHX33, SERINC4, MOGAT2, NSUN4, INPP1, CNOT6, SLC25A30, SETD1B, GTF3C4, SENP8,
ZFP36L2, CAB39, MFAP3, OSBP, EIF4ENIF1, DCBLD2, NDUFV3, PHACTR2, CDV3, CMTR2, SPRY1, TADA2B, ZNF761, RBM28, CCDC174, ATAD2B, COA7, OPA3, PACRGL, PRDM11, SAR1B, SMAD5, TBX2, USP32, GCLM,
SURF6, TSEN2, DNAJC2, BAG4, SAV1, JADE3, TBC1D14, LEMD3, TOB1, B3GALT9, PFKFB3, MPHOSPH8, USP42, EPOP, LSM8, SPAST, EDEM3, QRSL1, ZNF584, DISP2, NR2F2, CNOT10, CCDC71, ZNF629, LTV1,
MTNAP1, NKRF, DERPC, TIMM8A, MTRFR, AKIRIN2, PHF20, HSPA8, EPHB3, KCNJ2, SH2D3C, JCAD, DTX2, PPIL4, WDCP, ZNF35, SPTLC2, RAB36, SEH1L, SIRPB2, INAFM2, ATP8B2, RPUSD2, GRWD1, BCDIN3D,
KAT6A, SQLE, SPRED1, PUM2, ARID1B, TRIM21, XBP1, TRAPPC6B, BLACAT1, MAP3K7, PHLPP1, SLX4IP, GUCD1, POGK, MAX, ZNF480, ZSCAN25, KLF11, ADRA1D, ZNF254, ZCCHC10, ZKSCAN5, CDC5L, ZNF850, NUDT19,
PLCH1, VPS4B, RBM23, RTN4R, PPM1K, COG2, IREB2, MARK3, DDIT4, TSC22D1, GPATCH1, PDS5B, ALG11, SLC25A19, ZNF23, CUL3, TTLL4, E2F3, MBLAC2, BRD1, PMM2, ATXN2, ASDURF, URB2, ARF6,
DYRK3, MIER2, TGIF1, DHX34, ARTN, ZFP91, RBM12, SIN3A, POLR1D, CLK3, TRIM27, SERTAD3, MARCKS, PLK3, PIGM, TARDBP, ZSCAN9, UTP3, DCLRE1B, WSCD1, CALHM2, LRRC8D, PUS1, SPIN4, DCP1B,
HEMK2, PPP4R3A, WDR70, ALG2, SUZ12, STAM, RPUSD1, ZNF114, ZHX1, TIMM10B, USP38, FZD1, SH3RF1, VPS33B, RGS8, RNF139, SLK, ASXL1, ZNF569, MYB, TMEM200A, LENG1, NOCT, PTEN, RIMOC1,
LYSMD4, NSD1, CRNKL1, WDR26, JRK, STK17A, TRIM47, USP25, CDC37L1, GEMIN5, TTI1, YIPF4, CEP85, KANSL2, ARL14EP, RBM22, GPR18, TIGD6, TFB1M, PPRC1, METTL21A, PIK3R1, DDX6, CDCA8, WDR3,
TGIF2, KBTBD6, WDR81, FBH1, SGMS1, ATG101, RMI1, SLC7A2, SAFB, SFT2D2, GNL3, FITM2, DOP1B, EDRF1, OSBPL6, MSMO1, MAVS, SLC30A5, SNAP47, PCF11, MOGAT1, EAF1, PATL1, TP53BP2, TLK2,
MTM1, TPRN, SPPL2A, SLC25A2, MIURF, CDK12, BLOC1S3, RPP38, THUMPD3, BFAR, ZMYM1, EIF1AD, B3GALT6, PTPN2, SPHK2, KCTD14, TACC2, IFT38, CCDC8, OSGIN2, QRICH1, NFE2L2, NMNAT1, RAMAC, GOLPH3,
DUSP2, PRCC, TEFM, BBS12, SLMAP, ZFP69B, IRX3, RSRC2, ZNF207, SHOC2, STAMBPL1, NRAS, KCTD11, KAT14, ERVK3-1, TGFBR1, SNX18, MISO1, FAM20C, TBC1D10A, NCOA1, POU3F2, MRFAP1L1, TTPAL, ZNF766,
MON1B, NIFK, PNRC2, ZBED5, LRRC8B, ADORA1, ZNF319, MED17, NANP, EPHB4, GABPB1, TRAK2, SEC23IP, NOP14, PATZ1, CDR2, ZNF133, ZNF410, PPP1R10, UMPS, MBD4, METTL13, RAB14, TCF12, RCL1,
SDAD1, IDI1, PDCD7, LRIG3, ALKBH4, ATMIN, NKX3-1, MVK, AEBP2, ESS2, TMEM184C, SPINDOC, SMAD1, UBTD2, ZNF800, FBXO21, DDX20, FIZ1, HOXC13, C6orf62, PPP1R8, VANGL1, ST6GAL1, SMCR8, PPP2R2A,
SIRAL1, TWNK, CCDC59, TRIB1, LCMT2, SLC2A6, C6orf47, VCPKMT, NME6, TOPORS, PEX12, SRP68, CNKSR3, TLNRD1, SLC30A6, ZNF526, RHOBTB2, DNAJB1, C6orf89, ZNRF3, CYREN, VEZF1, NUMBL, FAM220A, ARMC7,
EVI5, PPM1D, CSNK2A3, ABRAXAS2, ABCE1, SMNDC1, GTF2E1, MIDN, RUNDC1, TRMT6, KDM4A, SLC61A1, MAK16, ENC1, TAMM41, ZDHHC5, SMARCAD1, ZNF613, ZNF561, MKRN3, MCM9, UBE3A, ZNF7, PRMT2IP, CDKN2AIP,
ZCCHC7, SEPHS2, SUOX, ZCCHC3, GLI2, LOC102724428, TOMM70, KRABD5, AJUBA, VPS33A, SOX13, ANAPC1, DCBLD1, DBR1, GNE, TMEM41A, SLC20A1, TIGD5, AK8, ZNF416, PGBD1, RSBN1, MEX3B, GTF3C3, NUP54,
EZH2, SMIM12, STIM2, GDF15, CREBBP, ZZEF1, SYBU, DNAJC16, ZNF865, ZNF696, ADAT3, C12orf43, UBR3, ZNF3, DR1, ZNF777, KIAA1586, VPS18, ANKEF1, HS6ST1, DDX55, ZNF287, UTP20, PXMP4, MIEF2,
APPBP2, NUAK2, IPO7, ZSCAN29, INIP, EIF5, RGS16, TBC1D10B, ZNF614, ZNF394, PTP4A1, EIF3A, IWS1, SRRM5, UNC50, CTCF, RIMBP3, ZC3H10, RLIG1, ZNF260, PRDM4, ZNF318, THNSL1, POLR3B, TOX3,
FZD5, PIP4P1, FBXO28, ZBTB12, SLC33A1, USP17L2, GPATCH11, UBTF, ZDHHC7, ASB13, RMND5B, NKX6-1, PHF12, KICS2, CLPX, MYC, UBAP2, KLHL25, RNF141, IGHMBP2, ERCC4, CHTOP, TRIM26, GOSR1, OTUD7B,
TERF2, FBXO30, PPP2R5E, ZFYVE9, NCOA5, RRS1, BCAS2, TBCEL, DTX3L, GDPGP1, NPR2, KLF3, FOXJ2, ZNF772, CSTF2T, UNK, SLC25A32, NUS1, CLBA1, THUMPD1, PDE3B, PPARGC1B, ARSJ, CUL2, ZNF627,
RBBP5, HEY1, RAP2B, C2orf69, USP13, RELCH, PIK3R4, ZNF574, TM2D2, AMER1, WAC, ELP3, ZFP1, ZNF266, ZNF142, ABCF1, CEBPB, NR1D1, IFFO2, PUM3, KPNA3, MEIS1, GOLT1B, KIF26B, CNOT8,
ARHGAP9, SDHAF1, AXIN1, CCDC6, ARHGAP35, UBE2O, TRIP4, GCFC2, SOX4, CHMP1B, BMP2K, C8orf76, ZNF398, PPTC7, DEPDC7, ZNF473, RNF168, ZNF202, EIF2AK2, PAK1IP1, ZNF770, ZNF639, ZC3H3, TAF1A, ZSCAN22,
WTAP, CDK17, USP54, METTL14, FOXC1, PRAG1, C3orf38, UBQLN2, NFRKB, ACTR5, MEX3A, IFRD1, PANX1, SPRING1, DIP2B, CDC42SE2, TAF4, SESN1, ZNF136, ZNF747, RHOB, CCSAP, TTF1, TRIM4, NAF1,
AAR2, TMEM121, MTCL2, PALB2, OSR1, PKNOX1, SLC35B4, PDZD8, UBE2J2, TCF20, ZBED8L, AMIGO2, CANT1, INTS15, BAZ1B, ID4, DYNLL2, DKC1, LARP1B, INTS7, SIMC1, CUL1, ENTPD7, ZRANB1, BICRAL,
DCUN1D1, ARMC1, WNT5B, ITPRIPL1, PPM1A, ZFAND5, ATP2B1, METTL18, ZNF616, ZNFX1, HOMER1, ESF1, PAFAH2, RIPK1, URGCP, WDR36, RTKN, DUSP4, SGF29, GAPVD1, MRM1, STYX, VIRMA, CBLL1, PIGBOS1,
DNAJB12, ACTRT3, HMGXB3, PHACTR4, PLXNA2, RDH10, TYW2, BTG2, ADAMTS19, BEND3, MRTFA, FBXO38, C15orf62, ZIC1, GMEB1, IL15RA, FBXO31, RTTN, BMPR1B, LARP4B, STRADA, ZNF426, MOSPD1, GPHN, RMND5A,
ARRDC4, PANK1, CACUL1, PRPF38B, KBTBD7, DUSP16, GCLC, AGFG1, AP5S1, ZNF746, CCDC85C, HLX, THAP12, FAF2, TXNIP, SECISBP2L, ZBTB33, BRD2, SLC4A1AP, TMEM203, TXNDC11, QTRT2, TFAP4, EXOSC6, CSF1,
NOL11, MED18, MAPKAPK5, TADA1, LIN7C, SLC19A1, SMG8, COG8, BTG1, HPS6, OR2L2, B3GNT5, IRX2, FAM43A, ZNF280B, NKAPD1, PIM3, PROSER1, ID2, GTPBP10, MON1A, ZNF845, KIF20B, LIN54, ANKRD49,
ILKAP, DDI2, INTS6, NAA30, NR2F6, AUTS2, ZNF2, RIOX2, LEO1, USP6NL, FOXK2, HEATR5A, CIPC, SLC25A53, ZNF263, ZNF490, ZNF213, ZNF623, PHAX, ZFX, FEM1C, BAG2, ZIC5, ZDHHC14, DGKG,
COLEC12, POLR1B, TOP3A, AREL1, ASF1A, TRRAP, CCDC121, RIOK2, ADSS2, MRPS30, NALF2, PHF6, PRMT6, ZC3H4, PUS7, PNMA1, ZNF302, EBAG9, PUS3, ARID5A, SLC35C1, TMEM140, SRCAP, BUD13, FZD7,
WHAMM, WAPL, WNK1, BNIP2, WDR33, LPA, RTL10, KLHL42, PTGR3, PRXL2C, TICRR, ZNF45, EXOG, NFX1, BCORL1, MAMLD1, MCPH1, MARS2, UBL4A, NSMCE3, ELOF1, ASB7, CDK7, CNEP1R1, PRRX1,
CITED2, TRMT1L, NOC3L, DCLRE1A, RSBN1L, AATF, CRTAC1, MEGF9, NFIB

Set: GSE155836,GSE155839 3 V 2 ALVOCIDIB HUMAN
Study: GSE155836, GSE155839
